Set: TBK1 KD HUMAN GSE17643 SAMPLE 2624
Species: Homo sapiens
Database: KEA3, kinase perturbations GEO library
Content: genes that change after a single kinase is perturbed (GEO study)

Genes (270):
ATIC, SLC6A8, CTNNB1, KRT5, PSMB2, KPNA2, IFRD2, SEC61A1, KRT14, TUBA1B, ASNS, CCT6A, RAN, SLC7A5, RPL3, MT1G, DPM1, SEPHS2, GNPDA1, MT1X, FLNA, SSRP1, RPL37, RPL9, CLNS1A,
MFN2, NOLC1, RACK1, HNRNPL, RPL12, CCNB1, GJA1, GNAI3, PPA1, HNRNPA0, PKM, MRTO4, BZW1, GNAI2, COL4A1, MT1E, ANXA8, EEF1B2, RPL11, ADAM15, CPNE3, ADSL, MT1H, GNAS, UBC,
EIF6, RHOA, UBE2D2, TCOF1, SCRN1, CTCFL, RPL7A, MRPS33, AHNAK, GAS6, TFPI2, RPL27, EIF4A2, FBL, RDX, EEF1G, EIF4H, PSMA4, RPL23, RPL5, COPS4, STT3A, FOLR1, PTGES3, CAV1,
RPS3A, RPS4X, EIF2S3, HNRNPK, HMGCS1, KRT6A, G3BP1, KPNA6, SRSF2, SCD, RPN2, SLC26A2, ARPC2, CCT7, SOWAHC, RPLP0, CCNI, PPCS, CBFB, GLUL, EIF3A, CSE1L, SEC61G, SNRPF, KARS1,
RPS6, HNRNPF, SNRPB2, U2AF1, LAD1, PSMA7, TNFRSF12A, NDUFA13, ATP5F1E, CALM2, NBPF20, CCT4, RPL6, RTN4, ATP5F1B, TUBB, KRT19, NUCLEOLIN, EEF1A1, HUWE1, MRPL35, EIF3E, RAD23A, ANP32B, LSM4,
DDB1, YWHAZ, HMGB1, SRPK1, HNRNPU, ADAM10, NHP2, KPNB1, ZWINT, HNRNPA1, HNRNPA2B1, RRM2, KRT17, PCBP2, MKNK2, SERPINE1, NACA, TMBIM6, AHCY, ARL6IP1, BLMH, EPRS1, MT2A, TOP2A, STOM,
APLP2, FKBP5, CCT2, H1-10, PKP3, FAM120A, COL17A1, KDELR1, FSCN1, TMEM14B, NAP1L1, BTF3, MT1F, UBE2C, NUSAP1, IARS1, RPS9, SETP4, GANAB, BLOC1S5, DDX21, EIF4B, SEPTIN2, LOC100505584, LMNB1,
TOP1, YWHAE, SUCLG1, DDIT4, TKT, EGR1, PMEPA1, TNS4, MT1HL1, HLA-E, TXNL1, THBS1, USP14, RPL13AP6, RPS3, IGF2BP2, TOMM20, ADAR, MCM3, SLC38A2, ATP6AP2, SYNCRIP, CAPNS1, EEF2, NAP1L4,
HSP90AA1, RLIM, PA2G4, ENO1, ITGB4, NONO, PLK1, ETF1, YWHAB, ACLY, RPL21, HMGN1, SRPRA, SERBP1, GARS1, PLEC, PRR11, HSP90AB1, SET, CYP51A1, FN1, PPP1CA, KRT6B, FASN, GNL3,
TPX2, BSG, RPL8, BLTP2, TARS1, RPL14, RPS8, GLO1, CSDE1, PDHX, ARPC1A, PSMD13, CCND2, COASY, FDFT1, SERPINE2, PSAT1, YBX1, CDCA4, PCBP1, HNRNPR, ACTB, RPL37A, MYC, CRK,
C6orf62, TUBA1C, PSAP, KRT7, PXN, YTHDF2, H3-3B, HSPD1, PABPC1, EIF5A, DUSP1, DCXR, NUTF2, PRPF40A, GNB2, HSPA1B, TRIM28, PABPC3, HNRNPA1P10, GAPDH
